# Irinotecan_NCI-H1573

Organism: Homo sapiens
Source: Harmonizome dataset Tahoe Therapeutics Tahoe 100M Perturbation Atlas
Set type: drug perturbation
Association: gene-drug perturbation associations by differential expression of gene following drug perturbation
Measurement: gene expression by RNA-seq

Irinotecan perturbation in NCI-H1573 cell line (Tahoe Therapeutics)

Increased expression (100):
- GRAMD1B (GRAM domain containing 1B)
- THSD4 (thrombospondin type 1 domain containing 4)
- EGFR (epidermal growth factor receptor)
- SLTM (SAFB like transcription modulator)
- SEMA3C (semaphorin 3C)
- PDE4D (phosphodiesterase 4D)
- ASPH (aspartate beta-hydroxylase)
- PITPNC1 (phosphatidylinositol transfer protein cytoplasmic 1)
- ELL2 (elongation factor for RNA polymerase II 2)
- PM20D1 (peptidase M20 domain containing 1)
- CXCL8 (C-X-C motif chemokine ligand 8)
- HIVEP2 (HIVEP zinc finger 2)
- HSP90AA1 (heat shock protein 90 alpha family class A member 1)
- IMMP2L (inner mitochondrial membrane peptidase subunit 2)
- KCNMA1 (potassium calcium-activated channel subfamily M alpha 1)
- ARIH1 (ariadne RBR E3 ubiquitin protein ligase 1)
- BCAR3 (BCAR3 adaptor protein, NSP family member)
- CEMIP (cell migration inducing hyaluronidase 1)
- TBC1D22A (TBC1 domain family member 22A)
- HSPA8 (heat shock protein family A (Hsp70) member 8)
- INTS6 (integrator complex subunit 6)
- SAMD4A (sterile alpha motif domain containing 4A)
- NFKB1 (nuclear factor kappa B subunit 1)
- SMAD3 (SMAD family member 3)
- DSCAM (DS cell adhesion molecule)
- LRBA (LPS responsive beige-like anchor protein)
- SMYD3 (SET and MYND domain containing 3)
- DOCK5 (dedicator of cytokinesis 5)
- NR3C1 (nuclear receptor subfamily 3 group C member 1)
- HERC4 (HECT and RLD domain containing E3 ubiquitin protein ligase 4)
- EXT1 (exostosin glycosyltransferase 1)
- RAD51B (RAD51 paralog B)
- MCL1 (MCL1 apoptosis regulator, BCL2 family member)
- PDLIM5 (PDZ and LIM domain 5)
- EFNA5 (ephrin A5)
- TNFAIP8 (TNF alpha induced protein 8)
- ABL2 (ABL proto-oncogene 2, non-receptor tyrosine kinase)
- LRP12 (LDL receptor related protein 12)
- PTPRM (protein tyrosine phosphatase receptor type M)
- MYOF (myoferlin)
- SIPA1L1 (signal induced proliferation associated 1 like 1)
- GPHN (gephyrin)
- FNDC3B (fibronectin type III domain containing 3B)
- ZSWIM6 (zinc finger SWIM-type containing 6)
- SHANK2 (SH3 and multiple ankyrin repeat domains 2)
- MAP7 (microtubule associated protein 7)
- SIK3 (SIK family kinase 3)
- DOCK1 (dedicator of cytokinesis 1)
- VMP1 (vacuole membrane protein 1)
- HOMER1 (homer scaffold protein 1)
- PPP6R3 (protein phosphatase 6 regulatory subunit 3)
- ERRFI1 (ERBB receptor feedback inhibitor 1)
- BABAM2 (BRISC and BRCA1 A complex member 2)
- LGALS12 (galectin 12)
- ZNF638 (zinc finger protein 638)
- JMJD1C (jumonji domain containing 1C)
- MYO1E (myosin IE)
- PTK2 (protein tyrosine kinase 2)
- ITGA2 (integrin subunit alpha 2)
- RALGAPA1 (Ral GTPase activating protein catalytic subunit alpha 1)
- NHS (NHS actin remodeling regulator)
- FAF1 (Fas associated factor 1)
- HSP90AB1 (heat shock protein 90 alpha family class B member 1)
- NEDD4L (NEDD4 like E3 ubiquitin protein ligase)
- HNRNPA2B1 (heterogeneous nuclear ribonucleoprotein A2/B1)
- ATP11A (ATPase phospholipid transporting 11A)
- ANKRD11 (ankyrin repeat domain 11)
- MACF1 (microtubule actin crosslinking factor 1)
- FOXP1 (forkhead box P1)
- VPS13B (vacuolar protein sorting 13 homolog B)
- TES (testin LIM domain protein)
- MAML3 (mastermind like transcriptional coactivator 3)
- SUMF1 (sulfatase modifying factor 1)
- AGAP1 (ArfGAP with GTPase domain, ankyrin repeat and PH domain 1)
- TRIP12 (thyroid hormone receptor interactor 12)
- TANC2 (tetratricopeptide repeat, ankyrin repeat and coiled-coil containing 2)
- RNF213 (ring finger protein 213)
- NPAS2 (neuronal PAS domain protein 2)
- SMOC1 (SPARC related modular calcium binding 1)
- VCL (vinculin)
- VEGFC (vascular endothelial growth factor C)
- BMP6 (bone morphogenetic protein 6)
- KYNU (kynureninase)
- CRIM1 (cysteine rich transmembrane BMP regulator 1)
- MCTP1 (multiple C2 and transmembrane domain containing 1)
- ASAP1 (ArfGAP with SH3 domain, ankyrin repeat and PH domain 1)
- WWOX (WW domain containing oxidoreductase)
- ATP1B3 (ATPase Na+/K+ transporting subunit beta 3)
- RIMS2 (regulating synaptic membrane exocytosis 2)
- PCCA (propionyl-CoA carboxylase subunit alpha)
- SLC38A2 (solute carrier family 38 member 2)
- SP100 (SP100 nuclear body protein)
- IGF1R (insulin like growth factor 1 receptor)
- DNAH14 (dynein axonemal heavy chain 14)
- LANCL2 (LanC like glutathione S-transferase 2)
- TRAPPC9 (trafficking protein particle complex subunit 9)
- GPC6 (glypican 6)
- GBE1 (1,4-alpha-glucan branching enzyme 1)
- DST (dystonin)
- ETS1 (ETS proto-oncogene 1, transcription factor)

Decreased expression (100):
ERO1A, TMSB10, GAPDH, ACTG1, CAV1, NDRG1, FTH1, CEACAM5, FTL, PTGS2, WASF2, TMEM165, CST3, EGR1, H1-0, TXNRD1, HSPA5, GNPDA1, RBPJ, HMGA1, PTMA, SLC38A1, HDLBP, LOC112694756, TPT1,
SCD, MYL12A, S100A11, SEC61G, WDR45B, S100A10, PKM, PERP, LDHA, RPL35A, AKR1C1, CD55, S100A6, ZMYND8, LAMC2, EIF1, ATP1B1, SEMA4B, PGK1, KRT7, PTPN12, CEACAM6, RAB27B, SEC31A, LRRFIP1,
KMT2A, CAMTA1, P4HB, AGR2, RPL34, NDE1, IGFBP3, SREBF2, KRT18, KRT19, CCNI, SERPINB1, RPS24, P4HA1, ADGRF1, RAB1A, MARF1, GORASP2, BRWD1, RPLP1, CANX, ARPC2, S100A9, KRT8, GM2A,
SEPTIN2, PDIA3, HLA-B, RIN2, ARF1, CSTB, MGAT4C, IFNGR2, JUP, MT2A, TRIM56, TKT, BAZ2A, RIOK3, LMAN1, SPIRE1, ABLIM1, RPS25, TMBIM1, GFPT1, PRRC2C, B2M, TENT5A, MKNK2, SRP54
